Gene list: PTK2 knockdown 96h HCC515
Species: Homo sapiens
Database: Enrichr library L1000 Kinase and GPCR Perturbations
Set type: genes differentially expressed after knockdown, knockout, mutation or overexpression of the named gene
Resource: https://clue.io/

Up-regulated or higher (300):
FLJ21369, PTH, LINC00588, ZNF355P, FAM90A1, PCDHA2, NOX3, SOX18, GCM2, LOC257152, TRPC2, CCAR2, CTSD, SCN11A, SLC25A31, KNL1, PIWIL1, ZPR1P1, DMC1, NR5A1, NSUN7, IQCH, FGF8, HR44, RAD21L1,
SMIM8, ADAM22, TSSK1B, ATPAF2, CDC14A, ULBP1, ENTREP2, CPLX2, MYBBP1A, TEX12, MMP27, KIAA1654, SLC4A10, GPR135, MCF2, OR2W1, CYSLTR1, GIT2, IMPG1, ZNF362, TRANK1, OR10H2, HERC2P3, KIF25-AS1, WDTC1,
SOX1, BTBD18, GSC2, GJA9, LMTK2, SLC6A13, ZBTB3, CLTC, SPATA31F2P, CEP41, TRMT44, VHL, RNF17, PRKN, CAPN11, C10orf95, EEF1AKMT2, ADRA1B, BCO1, ZNF205-AS1, PCDHB8, AMELX, IGLV6-57, LCOR, SLC5A12,
FAM13C, FAM182B, PBOV1, SLCO1A2, KIAA1661, OSBP, PAPOLB, HDAC6, ELOA2, REPS1, OR2J2, PPIAL4A, TLL2, TTTY2, APC2, ZNF345, DOT1L, RBMXL2, TAF13, PSKH1, USP53, GPR32, FAM215A, SPO11, HNRNPUL2,
PLG, PRX, LOC100287590, CES3, LATS1, APOC4, HIC1, PCDHGA8, SAA3P, JAK3, RFX1, P2RX3, ZNF695, LRRC3, RPL23A, RAVER2, GPR173, KCNA1, PPARA, FCGR1A, SCARB1, OR3A2, GNRHR, PKD2L2, SPPL2B,
HNF1A, FBXO24, SOX30, VENTXP1, SCRT1, BPESC1, TLX2, FAM204A, LZTS1, PLA2R1, PCDHB17P, RPS6KA6, TNFRSF14, ZXDB, TACR3, PIAS2, RNASEL, GFM1, ZNF835, LOC220077, H4C1, LOC100129648, MASP1, XYLB, ELP6,
POU1F1, TRPM1, MPL, RAB6A, SPAM1, CDY1, F10, FBXW10B, CRACDL, LOC339290, RPL28, ZNF234, GALR2, NOVA2, LINC01587, TNP2, MLL4, DDX4, SMG7-AS1, NAT8B, CREBZF, MAP3K13, USP29, NEU2, PRDM10,
MED25, RAB40A, COQ8B, UBQLN3, FSCN2, MBD2, DHDDS, OR3A1, CCDC121, RREB1, AJAP1, MAGEB4, GPLD1, OGA, SEC14L3, ATXN3, DISC1, BMP3, ZNF410, HPS6, MROH9, PHLPP1, TXLNG, GPX5, CNOT4,
LOC57399, THAP9, PACS1, ACOXL, NMUR1, NTN3, RPUSD2, PDE3A, BMP8B, MAGEL2, TRPM3, LOC647070, HDLBP, CYP2U1, SLIT1, KIF26B, DOCK5, DHX29, SLC25A42, RPL37, FN3K, LOC100287483, PCDHA6, KIF24, MTRF1L,
PITPNM3, CFAP68, MAGEB3, ZNF440, PTPN1, TSBP1, RFXAP, TBX2, XCR1, OPN1SW, NOP14-AS1, PCDHGA1, NPHP1, SHH, TBX1, RAB9BP1, LPL, ICOSLG, CA5B, PLCH1, VN1R1, TAF1B, MAFB, PCDHGA11, C5AR2,
OPRM1, RPSA, PPP4R4, GRIA3, KLRA1P, KIAA0087, CFAP46, RPS23, MLNR, NAG18, GARNL3, FOXD2, CHRNA4, GTPBP10, BLCAP, GABRR1, RGS12, BFSP2, RIMS1, EPB41L4A, GPR68, TAS2R13, ZNF839, NMBR, ZNF221,
H2BC11, CFAP43, ZNF174, CHRNB3, RECQL5, ARSD, SEC14L4, CCT8L2, TRPC5, OR2B2, KLHL29, JPH3, RAB40AL, SYF2, TSHZ2, SMAD5-AS1, PBXIP1, TEF, ETV6, TSC22D3, PCDH11X, PRICKLE3, RPLP2, ALX4, TPP1

Down-regulated or lower (300):
H2AX, SZRD1, SRF, HNRNPAB, SLC8A1, TMC7, KSR1, IDI2-AS1, OR2S2, ZCWPW1, MAP3K19, MGAT5, NKX6-1, HSPA8, UBAP1, C12orf43, OR52A1, CNGB3, SYDE1, MORC3, ENOX2, OR5I1, TNK1, YBX3, LOC79015,
FNDC8, COG2, KLK14, ATAD3A, PPIH, SCNN1G, LPAL2, SDHB, MYBPC3, LYZL6, PTPN12, CDCA8, URB2, CPSF4, IGHG1, DCLRE1B, HIVEP3, ZNF3, TIMELESS, PBRM1, CFL1, OR12D2, OR1F2P, LY9, FRS3,
KRTAP5-9, PRKAA2, CEP85, GRAP2, ZBTB48, SORBS1, KIF20B, IRAK4, NGF, HNRNPC, ERCC6L, KCNAB3, RAB27A, H1-6, SMYD5, FAM66D, NUP54, SLC5A7, PDE11A, PISD, COG7, UCP3, EXOG, UBE2D4, MELTF,
CTLA4, MRPL9, USP47, CSN1S1, TNR, MTNR1B, PZP, LGALS13, COL13A1, TFAP4, HSD17B1, TRMO, HUNK, CDC25A, BIRC5, GTPBP1, CCDC7, ASB1, ARHGEF15, SPTBN4, THAP3, RNF41, CSNK2A2, PACC1, TMCO1,
DHRS7, PHLPP2, PVT1, TNPO2, FAM110D, RAB3B, CST8, ZNF76, CACNG1, TRAIP, NUP88, NPPA, ADCY1, MBTPS2, CHRD, DRD2, ATXN8OS, RASSF8, TOE1, MAP4K5, OBP2A, C1orf159, CD6, MXD3, RBM26,
IL11, PSIP1, TRMT1, ABCB9, NUP188, ABCA6, AMN, ARID3B, PPP4R2, KCNC2, PDLIM7, MOS, ADAMTSL4, LINS1, KLHL35, ASF1B, MATN1, CAMK2B, OR2H1, RPA1, PCDHGA9, GNAO1, HROB, ATAD5, FBXO42,
TOP3A, PRMT8, MCPH1, CABP5, ABCG4, PHLDB1, LINC01565, CD28, HRH3, RPL7A, DNAJA3, HOXA2, ATG2B, UNC93A, TRAV8-3, ANXA2P3, POLG, KEL, FRMD4B, KIF25, IKZF4, TNFSF11, CARD10, AP4S1, INO80D,
HERC3, TMEM238L, PHTF2, COLGALT2, PTK2, PLEKHA8P1, SMARCD1, CCT2, ZNF41, MPP3, EP400, COL11A2, SCLY, LOC730227, CRYBB2, LENEP, DNAJC16, SRSF10, TSPY1, VWA7, PLK3, LOC100506571, PHF2, GP1BA, POP1,
RPS6KA4, FOXL1, LIMK1, RDH8, TEX13B, ART1, JMJD6, TNFRSF10D, CHAF1A, COX10, SLC6A7, PYGO1, GABRQ, MTHFD2L, REEP2, RPL4, WNT8B, POU6F1, ODAD2, SLC7A10, MAP3K14, CDK10, FSTL4, TRPC1, NSD3,
MRM1, NAGLU, SUN2, HOXB3, CRYGA, IL3, VPS45, SEC22A, SEMA6C, SRSF7, LOC100130741, GDF5, SETMAR, CDC20, GTF2IRD1, HEMK2, CCDC22, TRIM33, EYA3, LMO1, DDI2, MRAS, SLC7A4, RRM1, SUN1,
PREX2, EDA2R, ACKR2, PITX3, NEURL1, AOC4P, PFKFB4, ADAM20, EMC1, NRF1, TRA2B, NPC1L1, GPATCH4, IHH, GRM4, AUNIP, MAP3K10, GART, AK2, HABP4, RRP8, EXOSC7, HDAC3, KCNC3, ARR3,
FOXRED2, GGTLC2, TDRD3, LLGL1, FGF6, ZNF783, AAK1, GPR45, SLC66A1, LOC100131510, NKX3-1, RBBP6, NOS1, NCBP1, ZNF335, IL21, SHBG, GDF15, ELK1, OR1D2, MPC2, SLC49A3, CDC14B, GINS3, PDX1
